Organism: Homo sapiens
Source: Enrichr library RummaGEO DrugPerturbations 2025
Set type: genes differentially expressed after treatment with a drug or compound
Resource: https://rummageo.com/

Up-regulated or higher (1505):
AAK1, AAMDC, ABAT, ABCA3, ABCA7, ABCB1, ABCB9, ABCG1, ABCG4, ABLIM1, ABTB2, ACADSB, ACBD7, ACO1, ACSL6, ACTG1, ACTN4, ACVR1B, ACVR1C, ADAM11, ADAMTS15, ADAP2, ADGRB2, ADGRE2, ADGRG6,
ADGRL2, ADNP2, ADRA2B, ADRB1, AFAP1, AFAP1L2, AFDN, AFTPH, AGFG2, AGO1, AGPAT4, AGR2, AGTPBP1, AHCYL2, AHNAK2, AIF1L, AKAP12, AKIRIN1, AKT2, ALDH1A3, ALDH1L2, ALDH4A1, ALDH7A1, ALDOC, ALOX15,
ALPG, ALS2, AMIGO1, AMN1, ANGPTL4, ANK2, ANKEF1, ANKRD1, ANKRD27, ANKRD33B, ANKRD6, ANKS6, ANO5, ANOS1, ANPEP, AP1S3, AP3M1, APBB1, APLP2, APOOL, AQP3, AREG, ARFGEF3, ARHGAP26, ARHGAP29,
ARHGAP32, ARHGAP4, ARHGAP44, ARHGEF12, ARHGEF26, ARHGEF3, ARHGEF4, ARID3B, ARIH1, ARL4C, ARL6, ARMH4, ART5, ASAP1, ASAP2, ASAP3, ASCC1, ASCC3, ASIC1, ASNS, ASPNAT, ASRGL1, ATCAY, ATF3, ATF7IP2,
ATG2A, ATG4A, ATOSB, ATP11B, ATP13A2, ATP1A3, ATP1B1, ATP1B2, ATP2A2, ATP2B1, ATP2B4, ATP6AP1, ATP6V1D, ATP7B, ATP8A1, ATP8B3, ATP9B, ATRNL1, ATXN2, B3GALNT1, B3GAT1, B3GNT5, B3GNT7, B4GALNT3, B4GALT1,
B4GALT6, BACH2, BAHD1, BAIAP2, BAIAP2L1, BAIAP3, BBS5, BBS9, BCL7A, BCOR, BCORL1, BEX5, BHLHE41, BICDL1, BLTP2, BMP5, BMP6, BMP8A, BMP8B, BMPR2, BRI3BP, BSPRY, C19orf33, C1orf115, C1orf226,
C1QL4, C2CD3, C3orf70, C6orf89, C7orf57, C8orf88, CA8, CABLES2, CABYR, CACHD1, CACNA1G, CACNA2D1, CACNG4, CACNG5, CACNG7, CACNG8, CACUL1, CADM4, CALCOCO1, CALCOCO2, CALM1, CAMK2G, CAPN5, CASK, CASTOR2,
CASZ1, CBFA2T3, CBL, CCDC125, CCDC126, CCDC186, CCDC6, CCDC74A, CCDC85C, CCDC87, CCDC88A, CCDC92, CCN2, CCND2, CCNYL1, CCP110, CCSER2, CD164, CD24, CD2AP, CD40, CD59, CD81, CD83, CDC42BPB,
CDCP1, CDH15, CDH23, CDIN1, CDK5R2, CDKL5, CDKN2C, CDKN2D, CDON, CDPF1, CDV3, CDYL2, CELSR2, CEND1, CENPV, CEP104, CEP15, CEP55, CEP70, CERS6, CES1, CFAP300, CFAP57, CGAS, CGN,
CGNL1, CHCHD7, CHD6, CHD7, CHDH, CHEK2, CHGB, CHKA, CHMP4C, CHORDC1, CHRFAM7A, CHRM4, CHRNA3, CHRNA5, CHRNB2, CHST11, CHST2, CHUK, CIB2, CITED2, CITED4, CKB, CLASP1, CLCN3, CLCN4,
CLCN5, CLDN1, CLDN10, CLDN11, CLDN4, CLDN7, CLEC16A, CLMN, CLPTM1L, CLSTN1, CLSTN3, CLVS2, CMIP, CMTM7, CNKSR1, CNKSR3, CNNM2, CNNM4, COL11A1, COL1A1, COL5A3, COL8A2, COQ10A, CORIN, CORO1A,
COX6B2, CPEB4, CPLX1, CPM, CPT1A, CRABP1, CRABP2, CRACR2B, CREB5, CRIM1, CRY1, CSGALNACT2, CSPG4, CTDP1, CTR9, CTSV, CXADR, CYB5R2, CYFIP2, CYP1A1, CYP1B1, CYP2R1, CYP4F22, CYSTM1, CYTH1,
CYTH3, DAAM1, DACT2, DACT3, DAG1, DBNDD1, DDAH1, DDX24, DDX43, DENND2C, DENND3, DEPDC7, DEPTOR, DFFA, DGAT2, DGKE, DHCR7, DHRS2, DHX57, DIRAS1, DISP2, DISP3, DKK1, DLST, DLX3,
DLX4, DMAP1, DNAAF3, DNAH14, DNAH3, DNAI3, DNAJA4, DNAJB1, DNAJC1, DNAJC12, DNAJC6, DNER, DNM1, DNM1L, DNMBP, DOC2B, DOCK4, DOCK9, DOP1A, DOP1B, DPF1, DPY19L1, DPYSL5, DRAXIN, DRC10,
DSG2, DSPP, DTNB, DUSP12, DUSP6, DUSP8, DUSP9, DYNLL2, DYRK1B, ECE1, ECH1, EDA, EEF1A2, EEIG1, EEPD1, EFCAB12, EFEMP1, EFHD1, EFL1, EFNA3, EFNB2, EFNB3, EFR3B, EGFL7, EGFLAM,
EHBP1L1, EHD1, EHD4, EHHADH, EID2, EID2B, EID3, EIF2AK1, EIF3A, EIF3K, EIF4A3, EIF4EBP2, EIF4G2, EIF5A2, ELAPOR2, ELF3, ELMOD1, ELOA, ELOVL2, ELOVL3, ELOVL4, ELOVL7, EMB, EML2, EML4,
EML6, ENDOD1, ENPP1, ENPP4, ENPP5, ENTPD3, EOMES, EPB41, EPB41L2, EPB41L4B, EPB41L5, EPCAM, EPHA7, EPHB3, EPHB4, EPHB6, EPHX2, EPOP, EPS15, EPS8L2, ERBB3, EREG, ERMP1, ERO1B, ESAM,
ESRP2, ESYT1, ESYT3, ETS2, ETV1, ETV5, EVL, EVPL, EXPH5, EZR, F11R, F2RL1, F8A1, FA2H, FAF1, FAHD2B, FAM117A, FAM120B, FAM131C, FAM135A, FAM162A, FAM169A, FAM171B, FAM174B, FAM219A,
FAM220A, FAM221A, FAM222A, FAM222B, FAM229B, FAM234B, FAM241A, FAM53C, FAM81A, FANK1, FARP2, FASN, FBL, FBLN1, FBLN5, FBXO10, FBXO17, FBXO2, FBXO27, FCHO1, FGD4, FGD6, FGFR3, FGFR4, FHIP1B,
FIBCD1, FICD, FIG4, FIGNL1, FKBP1B, FLG, FLNB, FLVCR2, FMNL2, FMNL3, FNBP1, FNBP1L, FNDC1, FNDC5, FOXA2, FOXK2, FOXO3, FOXO4, FRMD5, FRMPD1, FRRS1L, FRYL, FUOM, FURIN, FUT4,
FXYD6-FXYD2, FYN, FZD4, FZD5, FZR1, GAB2, GALC, GALNT10, GALNT12, GALNT17, GALNT3, GALNT6, GALP, GAPVD1, GAREM1, GAREM2, GAS2L3, GATA2, GATA4, GATM, GBA2, GCA, GCH1, GCHFR, GDA,
GDE1, GDF11, GDI1, GDPGP1, GFPT2, GGA2, GGCX, GHR, GJA3, GJB2, GK5, GLB1L2, GLCCI1, GLCE, GLDC, GLYAT, GM2A, GMCL1, GNE, GNPTAB, GOLGA7B, GOLGA8A, GOLM1, GOLM2, GPC4,
GPD1L, GPHN, GPR137B, GPR155, GPR157, GPR160, GPR50, GPRASP1, GPRC5A, GPRIN2, GRB10, GRB2, GREB1L, GRHL1, GRIK5, GRK3, GRK5, GSKIP, GSTO2, GTF3C1, GUCY1B1, H1-0, H2AJ, H2BC12, H3-7,
HABP4, HAP1, HAPLN3, HAS3, HDAC2, HEATR5A, HERC5, HES2, HEYL, HHEX, HID1, HIF1AN, HIP1R, HLA-DQB2, HLTF, HMX3, HOMER1, HOMER2, HOOK1, HOXA1, HOXB13, HOXB3, HPCAL4, HS6ST2, HSD17B12,
HSPA12A, HSPA1A, HSPA2, HSPA4L, HSPA5, HTATSF1, HTR1D, HYKK, HYOU1, ICAM1, IER3, IFFO2, IGF1R, IGF2, IGF2BP1, IGF2R, IGFBPL1, IL17RB, IL17RD, IL18, ILRUN, INA, INPP5A, INPP5F, INTS13,
INTS6L, INTU, IPO7, IQGAP1, IRF6, IRS2, ISYNA1, ITGA6, ITGA7, ITGB4, ITGB5, ITPR1, ITPRIPL1, JAG2, JAM3, JPT1, JUP, KCNC4, KCNH2, KCNH3, KCNN3, KCNQ2, KCNV1, KDM1A, KDM1B,
KDM6A, KDM7A, KDR, KHDRBS3, KHK, KIAA0040, KIAA0319, KIAA1549L, KIAA1671, KIAA1958, KIDINS220, KIF17, KIF1B, KIF20B, KIF21B, KIF3B, KIF3C, KIF5C, KIRREL2, KLC3, KLHL14, KLHL26, KLHL4, KLHL7, KLLN,
KNDC1, KNL1, KRT18, KRT8, KSR1, L1CAM, LACTB2, LAMC2, LAMP2, LAMP3, LCOR, LDLRAD3, LFNG, LGALSL, LGMN, LIN28B, LIPG, LIPH, LLGL2, LMCD1, LMLN, LMTK1, LMTK2, LMX1B, LONRF2,
LOXL4, LPAR3, LPCAT1, LPCAT2, LRBA, LRCH2, LRIG1, LRRC1, LRRC15, LRRC20, LRRC3, LRRC49, LRRC8B, LRRN1, LSR, LTA4H, LTBP1, LTBP3, LUZP1, LYNX1, LYSMD4, LZTS1, MAFK, MAML3, MAN1A1,
MAN1C1, MANSC1, MAOA, MAP2K1, MAP2K3, MAP3K10, MAP3K9, MAP7, MAP7D2, MAP9, MAPK13, MAPK8, MAPK8IP2, MAPKBP1, MAPRE2, MAPRE3, MAPT, MARCHF2, MARCHF3, MARCHF8, MARS2, MARVELD2, MAST3, MAST4, MATCAP2,
MCAM, MCC, MCTP1, MCU, MED12L, MED13L, MED29, MEF2C, MERTK, METAP1, METAP2, MFAP2, MFGE8, MFSD6, MGAT4A, MICA, MICAL1, MICB, MICU1, MID2, MINPP1, MIPOL1, MLEC, MLF1, MLXIPL,
MMGT1, MMP1, MMP16, MORC4, MOSPD1, MPP7, MPV17L, MRTFB, MSL3B, MSRB3, MST1R, MSX2, MTHFR, MTM1, MTNR1A, MTSS1, MXRA5, MYADM, MYEF2, MYEOV, MYH14, MYL9, MYO1B, MYO1E, MYO5A,
MYO5C, MYO6, MYORG, MYPN, MYRF, NACAD, NALF2, NANOS1, NAP1L2, NAP1L3, NAP1L5, NAPRT, NBPF1, NCAM1, NCAPG, NCEH1, NCOA1, NCOA3, NDRG4, NDUFV3, NECTIN1, NES, NETO2, NF2, NFASC,
NFATC1, NFATC2, NFE2L3, NFIA, NFRKB, NGEF, NGFR, NHERF1, NHLRC2, NHSL3, NID1, NIN, NIPA1, NIPSNAP1, NKRF, NME5, NMNAT2, NMRK1, NOLC1, NOMO1, NOMO2, NOMO3, NOS1AP, NOTCH3, NOVA2,
NPAS2, NPHP1, NPTXR, NR4A1, NRARP, NRAS, NRGN, NRIP3, NRXN2, NSG1, NT5E, NTAN1, NTN1, NUAK1, NUDT11, NUP210, NUP98, NUS1, NXPH3, NXPH4, NXT2, OAZ2, OCLN, OCRL, OGA,
OGDHL, OLFM2, OLFML2A, OPHN1, OPRL1, ORMDL3, OSBP2, OSBPL10, OSBPL11, OSBPL6, OSBPL8, OTUB2, OTULINL, OXTR, P4HA3, PABIR2, PABPC4, PACSIN1, PADI2, PAF1, PAIP2B, PAK4, PALD1, PALM3, PANK3,
PAPLN, PAQR5, PARD3, PARD6G, PARG, PARM1, PAWR, PCDH1, PCDH10, PCDH20, PCDH7, PCDH9, PCDHA12, PCDHAC2, PCDHB16, PCDHB6, PCDHGA5, PCDHGB7, PCTP, PDCD11, PDE10A, PDE12, PDE2A, PDE3B, PDE6D,
PDGFB, PDLIM1, PDZD7, PDZD8, PEG10, PELI1, PERP, PFKFB2, PGAP1, PGAP2, PGM2L1, PGM3, PGRMC1, PHF3, PHF8, PHKA1, PHOSPHO1, PI4K2A, PID1, PIGH, PIK3AP1, PIK3C2A, PIK3CB, PIK3R3, PIM2,
PIP4K2C, PITRM1, PKN2, PKP2, PKP4, PLA2G12A, PLA2R1, PLAC1, PLAG1, PLAGL1, PLBD1, PLBD2, PLCE1, PLCG2, PLCXD1, PLCXD2, PLEK2, PLEKHA1, PLEKHA7, PLEKHB1, PLEKHB2, PLEKHG1, PLEKHG2, PLEKHG6, PLEKHH2,
PLS1, PLTP, PLXNA3, PMEL, PODXL, PODXL2, POFUT1, POLR1E, POLR3A, POM121L2, PPA1, PPARG, PPFIA1, PPFIBP1, PPFIBP2, PPIP5K1, PPL, PPM1E, PPM1G, PPM1J, PPM1L, PPP1CC, PPP1R13B, PPP1R14C, PPP2R2C,
PPP2R3A, PPP3CB, PPP4R4, PPP6R3, PRADC1, PRAME, PRDM2, PREX1, PRG2, PRKAA2, PRKACB, PRKAR2A, PRKCH, PRKCZ, PROS1, PRPH2, PRSS16, PRXL2A, PSD2, PSMC4, PSMD2, PSME4, PTCHD3, PTEN, PTGER4,
PTGES, PTGES2, PTPN14, PTPN3, PTPN6, PTPRH, QNG1, QPCT, RAB10, RAB11FIP1, RAB11FIP4, RAB39B, RAB3B, RAB3D, RAB3IP, RAB40B, RAB4A, RAB6B, RAB7A, RABGAP1L, RAD50, RADX, RAET1G, RALGAPA1, RANBP2,
RAP1GAP2, RAPGEF5, RAPH1, RASAL2, RASD1, RASGRF2, RASSF8, RBM11, RBM38, RBP7, RCOR1, RDH13, RECK, REEP1, REEP2, REEP6, REPS1, REPS2, RERE, RET, RETREG1, RETSAT, REXO2, RFESD, RGMA,
RGPD1, RGS10, RHBDD1, RHOF, RHOQ, RHOU, RHPN1, RHPN2, RIMKLA, RIMS3, RIMS4, RIOK3, RMC1, RMND5A, RNF103, RNF128, RNF149, RNF157, RNF182, RNF216, RNF38, RNFT2, RNGTT, ROBO1, ROPN1L,
RORA, RPP25, RPS16, RPS6KA2, RRAGC, RRAGD, RRM2, RSPH4A, RTBDN, RTF1, RTKN2, RTL5, RTN3, RUBCN, RYR1, S100A4, SACK1G, SALL2, SAMD4B, SAMD5, SAP130, SAR1A, SBF2, SBK1, SBNO1,
SC5D, SCAMP5, SCARB1, SCGB1D1, SCIN, SCN3B, SCN8A, SDK1, SDR16C5, SEC14L5, SEC16A, SEC63, SECISBP2L, SEL1L, SEMA3F, SEMA3G, SEMA4B, SEMA4F, SEMA4G, SEMA6A, SEMA6B, SEMA6C, SENP2, SENP5, SEPTIN6,
SERAC1, SERPINB1, SERPINB9, SERPINE1, SERPINI1, SERTAD2, SESN3, SETD3, SFRP1, SFTPA2, SGPL1, SGPP1, SGTB, SH2D3A, SH3BGRL2, SH3PXD2B, SHOC2, SHTN1, SIGIRR, SIK3, SIPA1L3, SIRT2, SKAP2, SKIDA1, SLAIN1,
SLC12A2, SLC12A6, SLC15A1, SLC16A10, SLC17A5, SLC17A7, SLC19A3, SLC1A2, SLC22A23, SLC23A1, SLC25A21, SLC25A4, SLC25A44, SLC26A2, SLC29A1, SLC29A2, SLC29A4, SLC2A13, SLC2A4, SLC30A1, SLC30A3, SLC30A4, SLC35D4, SLC37A4, SLC38A1,
SLC38A3, SLC39A9, SLC41A2, SLC45A1, SLC45A4, SLC48A1, SLC4A11, SLC4A8, SLC52A3, SLC60A1, SLC60A2, SLC66A2, SLC66A3, SLC6A15, SLC6A17, SLC6A3, SLC6A8, SLC8A2, SLC8B1, SLC9A1, SLC9A2, SLC9A7, SLCO4C1, SLFN11, SLFN12,
SLIT3, SLITRK2, SLX4, SMAP1, SMIM10L2B, SNAI1, SNAPC1, SNCA, SNCB, SNPH, SNX10, SNX2, SORBS1, SORL1, SORT1, SOWAHB, SOWAHC, SOX9, SPAG1, SPAG9, SPAST, SPICE1, SPINT1, SPIRE1, SPNS2,
SPPL3, SPRED2, SPRING1, SPRY4, SPTAN1, SPTLC2, SRCIN1, SREBF1, SRGAP1, SRPRA, SSPN, ST3GAL5, ST8SIA4, STAC2, STARD8, STAT5A, STIM1, STIMATE, STK26, STK33, STK38L, STK4, STN1, STOX1, STOX2,
STPG1, STRBP, STX11, STX3, STX7, STXBP1, STXBP5, STYX, SUFU, SUN1, SUPT5H, SUSD4, SVIL, SWAP70, SYCP2, SYDE2, SYN1, SYN2, SYNM, SYP, SYPL2, SYT1, SYT12, SYT17, SYT5,
SYT7, SYTL2, SYVN1, TAC4, TACC2, TAFA4, TANC2, TAOK3, TARS3, TBC1D12, TBC1D24, TBCD, TC2N, TCEA3, TCF7L1, TCP1, TCTN3, TDRD5, TDRKH, TEAD1, TENT5B, TES, TESK2, TEX15, TEX2,
TEX9, TFCP2L1, TFDP2, TGFA, TGM2, TGOLN2, THEMIS2, THNSL2, THSD1, THSD4, TIMM50, TINCR, TLCD3B, TLE3, TLL2, TLN2, TM7SF2, TMC4, TMC6, TMC7, TMCC2, TMEM120B, TMEM135, TMEM144, TMEM150C,
TMEM170B, TMEM185B, TMEM25, TMEM41A, TMEM41B, TMEM63C, TMEM74, TMEM86A, TMEM92, TMEM98, TMOD2, TMTC2, TNFRSF11A, TNFRSF1B, TNFSF9, TNIK, TNKS2, TOB1, TOM1L2, TOMM5, TOR1AIP2, TOR1B, TOX2, TPCN1, TPD52,
TPPP, TPRG1L, TRIM36, TRIM59, TRIM6-TRIM34, TRNP1, TRPS1, TRPV2, TSPAN13, TSPAN15, TSPAN33, TSPAN5, TSPAN6, TSPYL1, TSPYL2, TSPYL5, TTC28, TTL, TTLL7, TTR, TTYH2, TUBA1A, TUBB2B, TUBB4A, TUFT1,
TXNL4A, UBAP2, UBASH3B, UBE2D4, UBE2E2, UBE4A, UBN1, UCP2, ULBP1, ULBP2, ULBP3, ULK2, UNC13B, UNC5B, UNC5C, UPK1B, USP2, USP53, USP54, USP9X, UVSSA, VAMP7, VAMP8, VARS2, VCAN,
VCL, VGLL3, VLDLR, VPS13A, VPS18, VPS8, VSIR, VTA1, VWA5A, VWA5B2, WASF1, WASF3, WBP1L, WDCP, WDR17, WDR19, WDR26, WDR44, WDTC1, WFS1, WIPF2, WLS, WNK1, WNK2, WNT2B,
WNT4, WNT7B, WNT9A, WSCD1, WWC1, WWC2, WWP1, XKR8, XKRX, XPR1, YES1, YWHAQ, ZBTB10, ZBTB24, ZBTB42, ZBTB5, ZCCHC12, ZDHHC14, ZDHHC21, ZDHHC23, ZDHHC9, ZFP36, ZFP92, ZFYVE1, ZKSCAN2,
ZNF10, ZNF106, ZNF185, ZNF214, ZNF215, ZNF229, ZNF268, ZNF329, ZNF331, ZNF347, ZNF354C, ZNF365, ZNF385A, ZNF518A, ZNF518B, ZNF546, ZNF585B, ZNF641, ZNF664, ZNF704, ZNF761, ZNF765, ZNF778, ZNF780A, ZNF780B,
ZNF813, ZNHIT6, ZP3, ZRANB1, ZSWIM5

Down-regulated or lower (1121):
AAR2 ABCC3 ABCC4 ABCG2 ABHD16A ACLY ACO2 ACSL5 ADAM12 ADAM9 ADAMTS1 ADH5 ADI1 ADSL AGPAT3 AIFM2 AK3 AK5 AKAP8 AKR1B1 AKR1C3 AKT1S1 ALDH2 ALDH3A2 ALDH3B1
ALG5 ALG8 ALPK1 ALPK2 ALX4 ALYREF ANGPT1 ANP32B ANXA1 ANXA6 AP1S1 AP2M1 AP2S1 AP5S1 APH1A APOBEC3B APOBEC3C APOBEC3G APOL1 APOL2 APOL3 APOL6 AREG ARFGAP2 ARL2BP
ARLN ARMC9 ARNT2 ARPC2 ARPC4-TTLL3 ARSD ATF4 ATF5 ATL1 ATL3 ATP10D ATP1A4 ATP5F1A ATP5F1E ATP5MC2 ATP5MC3 ATP5MF ATP5PB ATP5PO ATPAF1 ATRAID ATXN10 AUP1 AURKA AURKB
B2M B3GNT9 BABAM1 BACE2 BAMBI BARD1 BCAR3 BCAT1 BCKDHA BCL11B BCL2L13 BDH2 BECN1 BET1 BEX3 BICC1 BID BIN3 BIRC5 BLVRB BMP1 BOD1 BRD8 BRF2 BRK1
BST2 BTN2A1 BTN3A1 BTN3A2 BTN3A3 C11orf68 C1QBP C1QTNF6 C1R C1RL C1S C2CD2 C5orf15 C8orf33 CADM1 CALD1 CALHM5 CAPN2 CAPRIN1 CAPZA1 CARD6 CARD8 CASD1 CASP4 CBFB
CBR3 CCAR2 CCDC71L CCDC80 CCNA2 CCNB1 CD163L1 CD2BP2 CD44 CD58 CD63 CD99 CDC23 CDC25B CDC27 CDC42EP3 CDC42SE1 CDC45 CDCA3 CDCA7 CDH11 CDH13 CDH6 CDK15 CDK4
CDKN1B CENPN CEP20 CEP41 CERK CERS2 CES2 CFAP68 CHMP7 CIRBP CKAP4 CKS1B CLEC1B CLIC1 CLMP CMBL CMPK1 CMTM3 CNBP CNN3 CNOT7 CNOT9 CNRIP1 COA3 COA6
COG4 COL1A2 COL4A1 COL5A2 COL6A1 COL8A1 COLEC12 COLGALT1 COMMD7 COMT COPA COPS7A COPS8 COPZ1 COPZ2 COQ9 COX10 COX4I1 COX7B COX7C CPNE1 CPQ CPT1C CRMP1 CROT
CRTAP CSDE1 CSE1L CSF1 CSNK1D CSTF3 CTDNEP1 CTDSPL CTNNB1 CTSB CTSO CTSS CUEDC1 CUL1 CUL4A CXCL12 CXXC5 CYB561A3 CYBRD1 CYP4F11 CYP4V2 CYTH2 DAAM2 DAZAP2 DCAF7
DCAKD DCTD DCTN6 DDR2 DDRGK1 DDX17 DDX39B DDX5 DDX56 DDX60 DECR1 DELE1 DENND2B DERL2 DGLUCY DHFR DHX15 DHX35 DMAC1 DMAC2 DNAJA3 DNAJC22 DNAJC7 DNPEP DNTTIP1
DOCK10 DPH1 DPH5 DPM3 DPYD DPYSL3 DRAM1 DRAM2 DSE DTD1 DTX3L DTYMK DUS3L DUSP10 DUSP3 DUSP4 EBPL ECM1 ECPAS ECSIT EDIL3 EEF1A1 EEF1G EFEMP2 EFTUD2
EIF2D EIF2S2 EIF3D EIF3E EIF3L EIF4A1 EIF4B EIF5AL1 ELL2 ELOF1 ELOVL6 EMG1 EMP1 EMP3 ENG EPC1 EPHA4 EPHX1 ERAP1 ERAP2 ERGIC3 ERI3 ERLIN2 ERMAP ESD
ETFB ETS1 EWSR1 EXOSC8 EYA1 EZH2 F2RL2 FADS2 FAM111A FAM20C FAM216A FAM32A FASTK FBLIM1 FBN1 FBXL3 FBXO32 FBXO7 FDPS FGF13 FIS1 FKBP10 FKBP7 FKBP9 FLII
FLOT1 FMC1-LUC7L2 FNDC3A FNTA FOSL2 FOXF1 FOXM1 FRY FSTL1 FTL FTO FUS FZD2 FZD7 G6PC3 GABARAPL1 GABRB3 GANAB GAPDH GART GATAD1 GATB GATD3 GBA1 GBE1
GBP2 GBP4 GCLM GET3 GFER GGT5 GGT7 GLB1 GLIPR1 GMFG GNG11 GNG2 GORASP2 GPD2 GPNMB GPR39 GPX1 GPX8 GRWD1 GSDMD GSDME GSR GSTK1 GSTO1 GTF2I
GTF3A GTPBP6 GTSE1 GUCD1 H2AZ1 HDGF HDGFL3 HECW1 HERC3 HERPUD1 HGSNAT HIBADH HIGD2A HINT1 HJURP HLA-A HLA-B HLA-C HLA-DMA HLA-DPA1 HLA-DRA HLA-DRB1 HLA-DRB3 HMBS HMGB2
HMGN2 HMGXB4 HNMT HNRNPA1 HNRNPA3 HNRNPAB HNRNPDL HNRNPH1 HNRNPK HNRNPL HNRNPR HNRNPUL1 HOOK2 HRNR HSBP1 HSD17B2 HSPA9 HSPB1 HYI IARS1 IDH3B IFI16 IFI35 IFI44 IFIT3
IFITM1 IFNGR2 IFRD2 IGFBP3 IGFBP4 IGFBP6 IGFBP7 IKBKE IL10RB IL15RA IL27RA IL6ST IL7 ILF3 ING4 INTS10 INTS14 INTS9 IPO5 IRF1 IRF2 IRF9 ITFG1 ITGA4 ITGBL1
ITM2B ITM2C ITPA JADE2 JOSD1 KANK1 KARS1 KCNE4 KCTD12 KCTD15 KDELR1 KEAP1 KIF20A KIF2C KIFC3 KIRREL1 KIT KLHDC3 KPNB1 KRCC1 KRIT1 KXD1 KYNU L3MBTL2 LAMA4
LAMB1 LAMB3 LAMTOR1 LAMTOR5 LAPTM5 LARS1 LASP1 LDHA LDHB LEPROT LGALS3BP LHFPL6 LIMCH1 LITAF LMAN2 LMNB1 LMO7 LOX LOXL2 LPAR1 LRIG3 LRP8 LRRC41 LRRN2 LSM4
LSM7 LTAP1 LTBR LY6E LYPD1 LYPD6B MACROH2A1 MANBAL MAP3K20 MARCKS MARVELD1 MATN2 MCM3 MCM4 MCM5 MCM7 MCPH1 MDFIC MECOM MED10 MEPCE MGST1 MID1IP1 MIURF MKKS
MLH1 MLLT11 MMP12 MMP14 MMP2 MORF4L1 MOV10 MPDU1 MPHOSPH6 MPPED2 MPZL1 MRPL15 MRPL24 MRPL30 MRPL37 MRPL45 MRPL51 MRPL54 MRPL9 MRPS11 MRPS18B MRPS27 MRPS6 MRPS7 MSN
MTA2 MTAP MTCH1 MTX1 MVP MYD88 MYLK MYO19 MYOF N4BP2L2 NACA NAE1 NAGLU NASP NAXD NCAPD2 NCAPH2 NCOA5 NCSTN NDST1 NDUFA6 NDUFA9 NDUFB2 NDUFS2 NDUFS3
NEDD4 NEIL3 NEK6 NELFCD NEXN NFE2L2 NFKB1 NINJ1 NIPSNAP3A NKIRAS2 NMT1 NNMT NNT NOB1 NOL3 NONO NPPC NQO1 NR1H2 NR2F1 NR3C1 NRBP1 NREP NRN1 NRP1
NRP2 NRSN2 NSMAF NSUN4 NTPCR NUCKS1 NUDT15 NUDT21 NUP160 NUP50 NUP62 NUP85 NUTF2 NXT1 OBSL1 OLA1 OLFM1 OLFML2B OSGIN1 OSMR OSTC OTUB1 OVCA2 OXCT1 P3H1
P3H3 P4HA2 PAICS PALLD PAPSS2 PARP12 PARP3 PARP4 PARP9 PARVA PARVB PATZ1 PBX2 PCDH18 PCDHB14 PCDHB16 PCDHGC3 PCNA PCOLCE PDE5A PDGFD PDGFRB PDHX PDLIM2 PEF1
PES1 PFAS PFDN1 PFKFB3 PFKL PFN1 PGLS PGM1 PHB2 PHF19 PHF23 PHF5A PHGDH PHLDA1 PHTF1 PIGT PIGU PIGW PIP4K2B PIR PISD PITPNB PKM PLAA PLAAT4
PLAU PLEKHA2 PLIN2 PLK1 PLPBP PLPP5 PLSCR1 PLSCR4 PLXNA2 PM20D1 PMF1-BGLAP PNKD POGLUT3 POLDIP2 POLDIP3 POLR3D POMK PON2 PPIA PPIB PPIF PPP1R14B PPP1R15A PPP2R1A PRC1
PRDX1 PRDX2 PRDX5 PRKAR1A PRKRA PRMT1 PRMT2 PRNP PRPF38A PRTFDC1 PSMA1 PSMA4 PSMA5 PSMA7 PSMB10 PSMB2 PSMB3 PSMB4 PSMB5 PSMB6 PSMB7 PSMB8 PSMB9 PSMC3 PSMC5
PSMD7 PSME3IP1 PSRC1 PTBP2 PTDSS1 PTGFRN PTGR1 PTMA PTN PTPN9 PTPRA PTPRG PTPRJ PTPRM PUF60 PXDN PXMP2 PYROXD2 RAB13 RAB27A RAB34 RAB5IF RAB7B RABL3 RAC2
RACK1 RAD23A RAN RANBP1 RANGAP1 RANGRF RARB RASSF1 RBBP4 RBBP7 RBCK1 RBFOX2 RBL2 RBM22 RBM39 RBM48 RBM5 RBMS1 RBMX RBX1 RCBTB2 RCC1L RCC2 RCCD1 RCN1
RDH10 REEP4 RFT1 RFTN1 RFWD3 RGS3 RHOBTB3 RIN2 RNASE3 RNF145 RNF150 RNF170 RNF7 RPL10A RPL13A RPL14 RPL15 RPL17-C18orf32 RPL18 RPL18A RPL19 RPL21 RPL23 RPL26 RPL26L1
RPL27 RPL29 RPL3 RPL30 RPL31 RPL32 RPL34 RPL35 RPL35A RPL36 RPL37 RPL37A RPL4 RPL41 RPL5 RPL6 RPL7 RPL7A RPL9 RPN2 RPS10 RPS11 RPS13 RPS14 RPS15A
RPS17 RPS18 RPS19 RPS21 RPS23 RPS27A RPS27L RPS6 RPS8 RPSA RRP7A RTF2 RTL6 RUNX2 RWDD2B S1PR3 SAMD9L SAMM50 SARAF SCARA3 SCML1 SCO1 SDHC SEC11A SEC13
SEC14L2 SEC14L3 SEC24D SEC61B SECTM1 SEMA3A SEMA4C SENP3 SEPHS1 SEPTIN8 SERINC3 SERPINB6 SERPINB8 SERPINE2 SERPINH1 SETD7 SF3B3 SFXN1 SGCE SGSH SH2D4A SH3GL1 SHCBP1 SHISA5 SIPA1L2
SIRPA SLC12A8 SLC1A1 SLC25A13 SLC25A24 SLC25A37 SLC25A38 SLC25A46 SLC25A6 SLC2A1 SLC2A10 SLC35D1 SLC35H1 SLC39A7 SLC3A2 SLC43A3 SLC6A6 SLC71A1 SLC7A11 SLC9A8 SLC9D1 SLFN5 SMARCB1 SMARCE1 SMG9
SMIM10L1 SMIM19 SMIM3 SMOX SMURF2 SNAI2 SNRPA SNRPB SNRPB2 SNRPC SNRPD2 SNRPE SNU13 SNX17 SNX18 SNX5 SOCS5 SOD1 SORBS3 SORD SP100 SP3 SPAG7 SPARC SPART
SPTLC3 SQSTM1 SRC SRGN SRI SRP9 SRPX SRSF1 SRSF2 SRSF4 SRSF7 SRXN1 SSRP1 ST3GAL1 STAP2 STEAP1 STING1 STMN3 STRA6 STT3A STX10 STX16 SUCLA2 SUCLG2 SUMO2
SUPT20H SURF4 SUSD2 SV2A SYDE1 SYNDIG1 SYNGAP1 SZRD1 TACC1 TAGLN2 TALDO1 TAPBPL TAX1BP3 TBX3 TBXAS1 TCAF1 TCF25 TCF7L2 TCTA TEAD2 TEF TENT5A TEX264 TFDP1 TFPI
TFRC TGFB1I1 TGFBI THY1 TIA1 TIMCC TIMM13 TIMP2 TIMP3 TKT TLE4 TLR4 TM9SF1 TM9SF2 TMA7 TMBIM1 TMCO4 TMEM101 TMEM109 TMEM11 TMEM138 TMEM14C TMEM158 TMEM208 TMEM223
TMEM230 TMEM258 TMEM52B TMEM59 TMEM87A TMPRSS4 TMTC1 TMUB2 TMX4 TNFRSF10B TNFRSF12A TNFRSF1A TNPO1 TOE1 TOMM22 TOMM40 TOMM7 TOP2A TOR1A TOR3A TP53 TPI1 TPM1 TPM4 TPT1
TRA2B TRAF1 TRAM1 TRIM16 TRIM22 TRIM38 TRIOBP TRIP6 TRMU TRPC4AP TSC22D1 TSKU TSPAN7 TSR1 TTC17 TTF2 TTLL12 TUSC3 TXN2 TXNDC15 TXNDC5 TXNIP TXNL1 TXNRD2 TYMS
TYW3 U2AF1 UBA7 UBAC2 UBAP2L UBE2C UBE2D3 UBE2L3 UBE2L6 UBTF UCHL1 UFC1 UFM1 UGDH UNKL UQCC1 UQCR10 UQCR11 UQCRQ URGCP URM1 UROD USP13 USP22 USP5
USP9Y UTP4 UXT VAMP5 VAV3 VDAC1 VDAC3 VEGFC VPS25 VPS50 VPS52 VPS72 VTA1 WARS2 WDR6 WDR82 WDR83OS WNT5A WNT5B XBP1 XPO7 XRCC5 XRCC6 XRN2 YBX1
YBX3 YWHAE YWHAH YWHAZ ZBED1 ZBTB1 ZBTB2 ZBTB38 ZCCHC3 ZEB1 ZEB2 ZFAND2A ZFP36L1 ZFP91 ZFX ZNF395 ZNF512 ZNF655 ZNF714 ZNHIT3 ZZZ3

Gene list: GSE142210 9 V 7 PANOBINOSTAT HUMAN
Study: GSE142210
